sirolimus-362
Homo sapiens, Harmonizome dataset CMAP Signatures of Differentially Expressed Genes for Small Molecules

Set type: small molecule perturbation
Association: gene-small molecule associations by differential expression of gene following small molecule perturbation
Measurement: gene expression by microarray

Increased expression (97):
- ABCB6 (ATP binding cassette subfamily B member 6 (LAN blood group))
- ABCD4 (ATP binding cassette subfamily D member 4)
- ABTB2 (ankyrin repeat and BTB domain containing 2)
- ACVR1B (activin A receptor type 1B)
- ALDH2 (aldehyde dehydrogenase 2 family member)
- AQP6 (aquaporin 6)
- ATP1B2 (ATPase Na+/K+ transporting subunit beta 2)
- ATP5MC2 (ATP synthase membrane subunit c locus 2)
- AURKA (aurora kinase A)
- BABAM2 (BRISC and BRCA1 A complex member 2)
- CADM3 (cell adhesion molecule 3)
- CARTPT (CART prepropeptide)
- CASP10 (caspase 10)
- CD5 (CD5 molecule)
- CDHR2 (cadherin related family member 2)
- CEACAM7 (CEA cell adhesion molecule 7)
- CYP26A1 (cytochrome P450 family 26 subfamily A member 1)
- DHRS9 (dehydrogenase/reductase 9)
- DIO2 (iodothyronine deiodinase 2)
- DIP2C (DIP2 acetate--CoA ligase C (putative))
- DNMT3B (DNA methyltransferase 3 beta)
- ERMP1 (endoplasmic reticulum metallopeptidase 1)
- FGFBP1 (fibroblast growth factor binding protein 1)
- GADD45B (growth arrest and DNA damage inducible beta)
- GBA1LP (glucosylceramidase beta 1 like, pseudogene)
- GDPD5 (glycerophosphodiester phosphodiesterase domain containing 5)
- GFOD3P (Gfo/Idh/MocA-like oxidoreductase domain containing 3, pseudogene)
- GHRHR (growth hormone releasing hormone receptor)
- GIT2 (GIT ArfGAP 2)
- GLP1R (glucagon like peptide 1 receptor)
- GLRA2 (glycine receptor alpha 2)
- GPR107 (G protein-coupled receptor 107)
- GUCY1A1 (guanylate cyclase 1 soluble subunit alpha 1)
- HEATR6 (HEAT repeat containing 6)
- HIF1AN (hypoxia inducible factor 1 subunit alpha inhibitor)
- HTRA1 (HtrA serine peptidase 1)
- IL19 (interleukin 19)
- KCND3 (potassium voltage-gated channel subfamily D member 3)
- KIFAP3 (kinesin associated protein 3)
- KIR2DS1 (killer cell immunoglobulin like receptor, two Ig domains and short cytoplasmic tail 1)
- KLHL25 (kelch like family member 25)
- KLHL28 (kelch like family member 28)
- KRT85 (keratin 85)
- LINC00339 (long independently transcribed non-coding RNA 339)
- LPP (LIM domain containing preferred translocation partner in lipoma)
- MAOA (monoamine oxidase A)
- MAOB (monoamine oxidase B)
- MAX (MYC associated transcriptional regulator X)
- MST1 (macrophage stimulating 1)
- MYOC (myocilin)
- NCAPH2 (non-SMC condensin II complex subunit H2)
- NEU3 (neuraminidase 3)
- NFATC4 (nuclear factor of activated T cells 4)
- NKIRAS2 (NFKB inhibitor interacting Ras like 2)
- NOTCH4 (notch receptor 4)
- NTRK3 (neurotrophic receptor tyrosine kinase 3)
- OSBPL10 (oxysterol binding protein like 10)
- PDLIM4 (PDZ and LIM domain 4)
- PIK3R3 (phosphoinositide-3-kinase regulatory subunit 3)
- PIN1 (peptidylprolyl cis/trans isomerase, NIMA-interacting 1)
- PKD2L1 (polycystin 2 like 1, transient receptor potential cation channel)
- POLD4 (DNA polymerase delta 4, accessory subunit)
- POU2F2 (POU class 2 homeobox 2)
- PPP2R1B (protein phosphatase 2 scaffold subunit Abeta)
- PRDM14 (PR/SET domain 14)
- PTGDS (prostaglandin D2 synthase)
- RANBP17 (RAN binding protein 17)
- RHOBTB2 (Rho related BTB domain containing 2)
- ROCK2 (Rho associated coiled-coil containing protein kinase 2)
- RUNDC3A (RUN domain containing 3A)
- RUSF1 (RUS family member 1)
- SCN5A (sodium voltage-gated channel alpha subunit 5)
- SEC23IP (SEC23 interacting protein)
- SH3GL3 (SH3 domain containing GRB2 like 3, endophilin A3)
- SIM2 (SIM bHLH transcription factor 2)
- SLC66A3 (solute carrier family 66 member 3)
- SLC6A3 (solute carrier family 6 member 3)
- SLC6A5 (solute carrier family 6 member 5)
- SMPD1 (sphingomyelin phosphodiesterase 1)
- STX1A (syntaxin 1A)
- STXBP5L (syntaxin binding protein 5L)
- TCP10L (t-complex 10 like)
- TFE3 (transcription factor binding to IGHM enhancer 3)
- TG (thyroglobulin)
- TGM3 (transglutaminase 3)
- TMEM127 (transmembrane protein 127)
- TMF1 (TATA element modulatory factor 1)
- TMPRSS6 (transmembrane serine protease 6)
- TP53TG5 (TP53 target 5)
- TP63 (tumor protein p63)
- TSPAN7 (tetraspanin 7)
- VAMP1 (vesicle associated membrane protein 1)
- VPS13D (vacuolar protein sorting 13 homolog D)
- YLPM1 (YLP motif containing 1)
- ZC3H13 (zinc finger CCCH-type containing 13)
- ZCCHC24 (zinc finger CCHC-type containing 24)
- ZNF473 (zinc finger protein 473)

Decreased expression (99):
ADM2 ADRA2B AMN APOL6 APOLD1 AQP8 ASB13 ATF7IP2 ATXN2L AXIN1 BCL7B CARMIL1 CCNO CD151 CEP41 CERT1 CFAP74 CLPB CMA1 CNNM4 DDX47 DRC3 EHMT1 ENTPD6 ENTREP3
EYA3 F3 FAM76A FGGY FOLR3 FTCD FZD4 GLI3 GNA14 GTF3C5 GUCA1B HAPLN2 HSD17B8 HSPH1 HTR3B IFITM3 ITGB7 KIR3DS1 LMTK1 MCOLN1 MFSD12 MOCS2 MOCS3 MRTO4 MSMO1
MTCP1 MVD MYBL2 NPC1L1 NUP93 OPRPN PAFAH1B3 PAGR1 PALM PAX1 PCOTH PDK1 PDZD7 PICK1 PIEZO2 PIGT PLEK2 PMP22 PODNL1 POP1 PPP4C PRKY PRSS8 PSG7 PTDSS2
PTPRT QPRT QTRT1 RCN1 RNF144A RNF186 RPAP2 RPH3A SEMA6B SETMAR SIL1 SMA4 TET3 TLR8 TMED1 TMEM267 TPM3 TPSG1 TRABD TTN TTPA UCP1 ZNF557 ZNHIT2
